# TAK-901_SW48

Organism: Homo sapiens
Source: Harmonizome dataset Tahoe Therapeutics Tahoe 100M Perturbation Atlas
Set type: drug perturbation
Association: gene-drug perturbation associations by differential expression of gene following drug perturbation
Measurement: gene expression by RNA-seq

TAK-901 perturbation in SW48 cell line (Tahoe Therapeutics)

Increased expression (100):
- MDM2 (MDM2 proto-oncogene)
- IER3 (immediate early response 3)
- PPP2R2A (protein phosphatase 2 regulatory subunit Balpha)
- GPHN (gephyrin)
- RPS6 (ribosomal protein S6)
- RPS3 (ribosomal protein S3)
- WDR43 (WD repeat domain 43)
- KDM6A (lysine demethylase 6A)
- PUM1 (pumilio RNA binding family member 1)
- RPL26 (ribosomal protein L26)
- KMT2C (lysine methyltransferase 2C)
- PRRC2C (proline rich coiled-coil 2C)
- RBM25 (RNA binding motif protein 25)
- EEF2 (eukaryotic translation elongation factor 2)
- ARIH1 (ariadne RBR E3 ubiquitin protein ligase 1)
- CDPF1 (cysteine rich DPF motif domain containing 1)
- PPP4R3A (protein phosphatase 4 regulatory subunit 3A)
- RPS12 (ribosomal protein S12)
- MKLN1 (muskelin 1)
- GOLGA4 (golgin A4)
- MED13L (mediator complex subunit 13L)
- RPS19 (ribosomal protein S19)
- PABPC1 (poly(A) binding protein cytoplasmic 1)
- RPS17 (ribosomal protein S17)
- RBM39 (RNA binding motif protein 39)
- NOP58 (NOP58 ribonucleoprotein)
- HSP90AB1 (heat shock protein 90 alpha family class B member 1)
- TXNIP (thioredoxin interacting protein)
- RLF (RLF zinc finger)
- TBL1XR1 (TBL1X/Y related 1)
- TPT1 (tumor protein, translationally-controlled 1)
- EIF3A (eukaryotic translation initiation factor 3 subunit A)
- ZNF292 (zinc finger protein 292)
- UBE2D3 (ubiquitin conjugating enzyme E2 D3)
- RPL37A (ribosomal protein L37a)
- ADNP (activity dependent neuroprotector homeobox)
- HSP90AA1 (heat shock protein 90 alpha family class A member 1)
- PPP2R5E (protein phosphatase 2 regulatory subunit B'epsilon)
- GPBP1 (GC-rich promoter binding protein 1)
- RHEB (Ras homolog, mTORC1 binding)
- RSRC2 (arginine and serine rich coiled-coil 2)
- AREG (amphiregulin)
- RPL36 (ribosomal protein L36)
- CCNL1 (cyclin L1)
- RAD23B (RAD23 nucleotide excision repair protein B)
- TSC22D2 (TSC22 domain family member 2)
- NIPBL (NIPBL cohesin loading factor)
- RPL5 (ribosomal protein L5)
- SRRM2 (serine/arginine repetitive matrix 2)
- RPLP2 (ribosomal protein lateral stalk subunit P2)
- NFKBIA (NFKB inhibitor alpha)
- MGAT5 (alpha-1,6-mannosylglycoprotein 6-beta-N-acetylglucosaminyltransferase)
- KAT6A (lysine acetyltransferase 6A)
- PUM2 (pumilio RNA binding family member 2)
- YBX1 (Y-box binding protein 1)
- ANKRD11 (ankyrin repeat domain 11)
- EIF3H (eukaryotic translation initiation factor 3 subunit H)
- EWSR1 (EWS RNA binding protein 1)
- RPS29 (ribosomal protein S29)
- RAB7A (RAB7A, member RAS oncogene family)
- DYRK1A (dual specificity tyrosine phosphorylation regulated kinase 1A)
- RPL11 (ribosomal protein L11)
- SREK1 (splicing regulatory glutamic acid and lysine rich protein 1)
- LUC7L2 (LUC7 like 2, pre-mRNA splicing factor)
- CSNK1A1 (casein kinase 1 alpha 1)
- DHX15 (DEAH-box helicase 15)
- MATR3 (matrin 3)
- KMT2E (lysine methyltransferase 2E (inactive))
- PDE4B (phosphodiesterase 4B)
- SENP6 (SUMO specific peptidase 6)
- FOXJ3 (forkhead box J3)
- FAT1 (FAT atypical cadherin 1)
- CEP85L (centrosomal protein 85L)
- PRPF8 (pre-mRNA processing factor 8)
- LUC7L3 (LUC7 like 3 pre-mRNA splicing factor)
- PPFIBP1 (PPFIB scaffold protein 1)
- SCAF8 (SR-related CTD associated factor 8)
- MARCHF6 (membrane associated ring-CH-type finger 6)
- HNRNPH1 (heterogeneous nuclear ribonucleoprotein H1)
- DHX9 (DExH-box helicase 9)
- BRD2 (bromodomain containing 2)
- PPP3R1 (protein phosphatase 3 regulatory subunit B, alpha)
- RPS18 (ribosomal protein S18)
- ZFAND3 (zinc finger AN1-type containing 3)
- MARK3 (microtubule affinity regulating kinase 3)
- RPS2 (ribosomal protein S2)
- JMJD1C (jumonji domain containing 1C)
- TRA2A (transformer 2 alpha homolog)
- ANKHD1 (ankyrin repeat and KH domain containing 1)
- YTHDC1 (YTH N6-methyladenosine RNA binding protein C1)
- NPM1 (nucleophosmin 1)
- USP47 (ubiquitin specific peptidase 47)
- NR1D2 (nuclear receptor subfamily 1 group D member 2)
- MAP4K5 (mitogen-activated protein kinase kinase kinase kinase 5)
- PSMD14 (proteasome 26S subunit, non-ATPase 14)
- CUL3 (cullin 3)
- USPL1 (ubiquitin specific peptidase like 1)
- RAB1A (RAB1A, member RAS oncogene family)
- BCLAF1 (BCL2 associated transcription factor 1)
- PALS2 (protein associated with LIN7 2, MAGUK p55 family member)

Decreased expression (100):
- CD55 (CD55 molecule (Cromer blood group))
- HMGA2 (high mobility group AT-hook 2)
- PTMA (prothymosin alpha)
- GPRC5A (G protein-coupled receptor class C group 5 member A)
- FERMT1 (FERM domain containing kindlin 1)
- LAMB3 (laminin subunit beta 3)
- IMMP2L (inner mitochondrial membrane peptidase subunit 2)
- FRAS1 (Fraser extracellular matrix complex subunit 1)
- RAD51B (RAD51 paralog B)
- LAMA4 (laminin subunit alpha 4)
- RCOR1 (REST corepressor 1)
- FLOT1 (flotillin 1)
- SERPINB1 (serpin family B member 1)
- SCD (stearoyl-CoA desaturase)
- VCL (vinculin)
- ACTG1 (actin gamma 1)
- CD9 (CD9 molecule)
- FHIT (fragile histidine triad diadenosine triphosphatase)
- EGR1 (early growth response 1)
- IGFBP3 (insulin like growth factor binding protein 3)
- PHLDA1 (pleckstrin homology like domain family A member 1)
- EGFR (epidermal growth factor receptor)
- HSPA5 (heat shock protein family A (Hsp70) member 5)
- SYNE2 (spectrin repeat containing nuclear envelope protein 2)
- KLF5 (KLF transcription factor 5)
- CLTC (clathrin heavy chain)
- CCSER1 (coiled-coil serine rich protein 1)
- HSPD1 (heat shock protein family D (Hsp60) member 1)
- SERINC5 (serine incorporator 5)
- EHBP1 (EH domain binding protein 1)
- MTHFD1L (methylenetetrahydrofolate dehydrogenase (NADP+ dependent) 1 like)
- ITPKC (inositol-trisphosphate 3-kinase C)
- MTAP (methylthioadenosine phosphorylase)
- KLF3 (KLF transcription factor 3)
- DSPP (dentin sialophosphoprotein)
- LDHA (lactate dehydrogenase A)
- HPGD (15-hydroxyprostaglandin dehydrogenase)
- HNRNPA2B1 (heterogeneous nuclear ribonucleoprotein A2/B1)
- SLCO1B3 (solute carrier organic anion transporter family member 1B3)
- GPC5 (glypican 5)
- IRF2BP2 (interferon regulatory factor 2 binding protein 2)
- EMP1 (epithelial membrane protein 1)
- DSG2 (desmoglein 2)
- DYNC1H1 (dynein cytoplasmic 1 heavy chain 1)
- TNFAIP3 (TNF alpha induced protein 3)
- SLCO1B3-SLCO1B7 (SLCO1B3-SLCO1B7 readthrough)
- CUX1 (cut like homeobox 1)
- CREB5 (cAMP responsive element binding protein 5)
- TPM4 (tropomyosin 4)
- XYLT1 (xylosyltransferase 1)
- NDRG1 (N-myc downstream regulated 1)
- DEK (DEK proto-oncogene)
- ARHGEF3 (Rho guanine nucleotide exchange factor 3)
- CANX (calnexin)
- GBE1 (1,4-alpha-glucan branching enzyme 1)
- TUBB (tubulin beta class I)
- KLF10 (KLF transcription factor 10)
- PERP (p53 apoptosis effector related to PMP22)
- LAMC2 (laminin subunit gamma 2)
- SLC5A3 (solute carrier family 5 member 3)
- EXOC4 (exocyst complex component 4)
- ZFP36L1 (ZFP36 like 1 zinc finger CCCH-type)
- PATJ (PATJ crumbs cell polarity complex component)
- PGK1 (phosphoglycerate kinase 1)
- PRELID2 (PRELI domain containing 2)
- MPRIP (myosin phosphatase Rho interacting protein)
- TOP2A (DNA topoisomerase II alpha)
- ANLN (anillin, actin binding protein)
- NAALADL2 (N-acetylated alpha-linked acidic dipeptidase like 2)
- BMP4 (bone morphogenetic protein 4)
- KLK10 (kallikrein related peptidase 10)
- FHL2 (four and a half LIM domains 2)
- TMEM123 (transmembrane protein 123)
- BAMBI (BMP and activin membrane bound inhibitor)
- LARS1 (leucyl-tRNA synthetase 1)
- ABR (ABR activator of RhoGEF and GTPase)
- DENND1A (DENN domain containing 1A)
- LEMD1 (LEM domain containing 1)
- ITGB4 (integrin subunit beta 4)
- LRRFIP1 (LRR binding FLII interacting protein 1)
- SLC1A5 (solute carrier family 1 member 5)
- THSD4 (thrombospondin type 1 domain containing 4)
- SNX14 (sorting nexin 14)
- HDAC2 (histone deacetylase 2)
- SGPP2 (sphingosine-1-phosphate phosphatase 2)
- HMGB1 (high mobility group box 1)
- EIF2AK1 (eukaryotic translation initiation factor 2 alpha kinase 1)
- COPB1 (coat protein complex I subunit beta 1)
- KLF6 (KLF transcription factor 6)
- CTSB (cathepsin B)
- HDAC4 (histone deacetylase 4)
- KRT19 (keratin 19)
- EFNB2 (ephrin B2)
- DDR1 (discoidin domain receptor tyrosine kinase 1)
- NCEH1 (neutral cholesterol ester hydrolase 1)
- PPP3CA (protein phosphatase 3 catalytic subunit alpha)
- HILPDA (hypoxia inducible lipid droplet associated)
- AOPEP (aminopeptidase O (putative))
- KPNB1 (karyopherin subunit beta 1)
- OSBPL10 (oxysterol binding protein like 10)
